Organism: Homo sapiens
Source: Enrichr library Sciplex Drug Perturbation Signatures 2025
Set type: genes differentially expressed after treatment with a drug or compound
Resource: https://jaspar.elixir.no/

Up-regulated or higher (500):
AAK1, ABCA3, ABCA8, ABHD5, ABI2, ABL2, ABO, ACD, ACIN1, ACTN1, ACTR3B, ACVR1, ADAM17, ADD1, ADGRL1, AFF4, AHCTF1, AIMP2, AK8, ALDH1A2, ALDOC, AMBRA1, AMFR, ANKRD11, ANKRD23,
ANO10, ANXA1, AP3M1, APOE, ARHGAP21, ARHGAP24, ARID1A, ATF5, ATF6, ATG7, ATM, ATP11B, ATP5MC3, ATP5PB, ATP6V0E1, ATPAF1, ATRX, AUH, AZIN1, B2M, B3GALNT2, BAZ2A, BCAS3, BCL2L1, BCL6,
BCLAF1, BCOR, BMAL2, BRAF, BRIP1, BRWD1, BSG, BTBD9, CALR, CALU, CAMSAP1, CAMTA1, CAP1, CAPN1, CAPZB, CBR4, CBX3, CCAR1, CCDC91, CCM2, CCNB1IP1, CCNY, CD58, CDC14A, CDKAL1,
CHAF1B, CLASRP, CLIC4, CLTC, CMC1, CMIP, CNKSR3, CNOT4, CNTNAP2, CNTRL, COA1, COPB2, COTL1, CPEB4, CREB5, CST3, CSTF3, CTCF, CTDSPL2, CTNNA1, CTNNAL1, CUL1, CUX1, DARS1, DCAF7,
DCAKD, DDIT3, DDX10, DDX6, DGKH, DGLUCY, DIDO1, DIP2A, DIP2B, DMGDH, DYNC2I1, DYRK1A, ECE1, ECHDC1, EGFL7, EGLN1, EGLN3, EHBP1, EIF2AK3, EIF3B, EIF3D, EIF3H, EIF3K, EIF5B, ELAPOR2,
ELP4, EMC3, ENSA, EP400, EPB41, ERC1, ETF1, EVL, EXOC1, EXOC6, EYA3, F8, FAM13A, FAM193B, FANCC, FASTKD1, FBXO11, FCGR2A, FDFT1, FERMT3, FLOT1, FNBP1, FRYL, FTH1, GAB2,
GALK2, GALNT5, GAPDH, GATA1, GATA2, GATAD2A, GFPT1, GLO1, GMDS, GMPR, GNAS, GOLGB1, GOLM2, GPANK1, GPATCH8, GPCPD1, GRAP2, GRB2, GRIN2D, GSE1, GSTK1, GTF2I, HBG1, HDGF, HDLBP,
HELZ, HERC1, HMGCS1, HMGXB4, HNRNPA1, HNRNPM, IBTK, IFI6, IGF2BP3, IGF2R, IL10RB, INSIG1, INTS1, ITSN2, KCNC3, KDELR1, KDM1B, KEAP1, KIAA0232, KIAA1191, KIF13B, KIF1B, KIF2A, KLHL18, KLHL23,
KLHL8, KPNA6, KREMEN1, LARP4B, LDLR, LEO1, LOC112694756, LRIF1, LRRC41, LYSMD3, MACROH2A1, MAML2, MAP3K4, MAP4, MAPK1, MATR3, MCAM, MCCC2, MCM5, MEAF6, MED15, MED23, MEGF8, MGAT5, MICU1,
MMS22L, MPZ, MRPL37, MRTFA, MTERF1, MTHFD1, MTHFR, MTMR1, MTPN, MYO18B, MYO1D, NAA15, NAALADL2, NACA, NARS2, NBAS, NCAM2, NCAPD2, NCKAP1, NDUFA1, NEDD4L, NETO2, NFX1, NIPBL, NQO2,
NRIP1, NUCB1, NUDT3, NUMB, NUP160, NUP205, ORAI2, ORC4, OSBP, P2RX1, PABPC1, PARP4, PCCA, PCGF5, PDE3B, PDHX, PDIA4, PGGT1B, PGK1, PHC3, PHF14, PHF19, PHF21A, PI4KA, PICALM,
PIK3C2A, PIP4K2A, PITHD1, PITX1, PJA2, PLAUR, PLEC, PLOD3, PLP2, PNISR, PNPLA8, POGZ, POLR3A, POM121, POTEF, PPCDC, PPME1, PPP2R1B, PPP2R2A, PPP3CB, PPP4R3A, PPP6R3, PRIM1, PRKDC, PRKRIP1,
PRPF40A, PRPF40B, PSMA1, PSMB7, PSMC2, PSMD12, PSMD14, PSPC1, PTBP3, PTMS, PTPRA, PUS7, QPRT, RAB11FIP1, RAB22A, RAB33B, RAB3GAP1, RAB8B, RAD51B, RALGAPB, RAP1A, RAPGEF1, RAPGEF2, RBBP8, RBM19,
RBM28, RBM41, RBM6, RBMX, RHBDD2, RHOG, RIOK1, RIOK3, RLF, RNF168, RNPS1, RO60, RPL18, RPL32, RPL5, RPLP0, RPLP1, RPN2, RPS10, RPS14, RPS17, RPS2, RPS25, RPS3A, RPS6KB1,
RPS8, RPSA, RSL1D1, SART1, SBNO1, SCAF4, SCAND3, SCAP, SCD, SCFD1, SCMH1, SDCCAG8, SDHB, SEC11A, SEC22A, SEC24C, SEC63, SEMA7A, SEPTIN6, SEPTIN7, SERGEF, SERPINB9, SF3B3, SFI1, SGMS1,
SIK2, SIL1, SKAP2, SLC25A37, SLC2A13, SLC31A1, SLC44A5, SLC6A8, SLC7A11, SMAD4, SMARCA5, SMC1A, SMC5, SMC6, SMCHD1, SMG5, SND1, SNRNP200, SNRNP40, SOX5, SPNS1, SPPL2B, SQSTM1, SRFBP1, SRGAP2,
SRP68, SRSF2, SRSF4, SSBP2, SSR2, ST6GAL1, STAT3, STK24, STMN1, STX6, STXBP5, STYXL1, SUCLG1, SUMO2, SWI5, SYNJ2, TAB2, TAOK3, TAX1BP1, TBC1D22A, TBC1D5, TCERG1, TENT2, TEX2, TGFB1,
TLK1, TMED10, TMED8, TMEM116, TMEM120B, TMEM123, TMEM131, TMEM245, TMEM273, TMEM63A, TMOD3, TMSB10, TNRC18, TPGS2, TPM4, TRA2A, TRAP1, TRIM27, TRIM28, TRIM33, TRIM37, TSLIG1, TSPAN5, TTC27, TXN2,
TYW1, UBAP2, UBB, UBC, UBE2D3, UBE2L3, UBE2N, UBQLN1, UGGT2, UHMK1, UNC13D, URB1, USO1, USP1, USP12, USP3, USP32, USP34, VCL, VEPH1, VEZT, VMP1, VPS37B, WAC, WAPL,
WEE1, WT1, XBP1, XIAP, XKR3, XPO1, XRN1, XYLB, YIF1B, YTHDC1, YWHAG, ZBTB35, ZC3H7A, ZC3HAV1, ZMIZ1, ZNF277, ZNF347, ZNF397, ZNF586, ZNF644, ZNF655, ZNF770, ZNF782, ZNF846, ZNRF1

Down-regulated or lower (500):
ABCA7 ABCC1 ABHD3 ACTR6 ADAMTS3 ADAMTSL4 ADGRB3 ADGRV1 ADPGK AFTPH AKAP11 AMMECR1 ANGPT1 ANK1 ANKRD27 ANP32A ANP32B ANXA7 AP2A1 ARFGEF1 ARHGAP25 ARHGEF11 ARHGEF12 ARID2 ARL15
ARMC8 ARPC2 ASAP1 ASCC3 ASNS ATAD2B ATAD3A ATP13A2 ATP5F1B ATP5MK ATP6V0A1 ATXN7L1 BAZ1A BBX BCR BICD1 BLOC1S6 BLTP2 BLTP3B BLVRB BMP2K BRCA2 BRK1 BUB1 CA8
CADM2 CALN1 CARS1 CAVIN1 CBFA2T2 CBFA2T3 CBL CCDC47 CCDC88A CCP110 CCT3 CDC42BPA CDC45 CDC7 CDC73 CDCA8 CDK12 CDK17 CDK6 CDK8 CELF2 CENPC CENPE CENPF CEP192
CEP295 CEP85 CFAP161 CFAP251 CHD8 CHST11 CLIP1 CMSS1 CNNM2 COG5 COMMD10 COMT COPG1 CPSF1 CRADD CREB3L2 CREBBP CRPPA CSE1L CSPP1 CTBP2 CTPS1 CWF19L2 DDI2 DDX39B
DDX46 DEAF1 DENND1B DHX29 DLGAP3 DNAJA3 DNAJC16 DNAJC6 DNM2 DNMT3B DPP7 DPP9 DRC8 DROSHA DYNC1LI2 ECPAS EEF2 EFCAB10 EIF2B3 EIF4G1 ELF2 EML4 ENO1 ENOSF1 EPC2
EPHB4 ERBIN ERCC1 EXOC2 EXT1 FAF1 FAM222B FAM78A FBH1 FBXL13 FBXO28 FBXW7 FCHO1 FDPS FER FHIT FNIP2 FOXN2 FUT8 G3BP1 GABRE GART GATD1 GCN1 GFOD1
GLB1 GLUL GLYR1 GNA13 GOLGA3 GON4L GPN2 GRID1 GSK3B GSTP1 GTF2E2 GTF2H3 GULP1 H2AC6 HADHA HDAC7 HIPK2 HLCS HNRNPR HNRNPUL1 HOMER1 HOOK3 HSPA4 HSPA5 HSPB1
HYCC1 IFT88 IKBIP ITFG2 ITGA2B JAK2 JARID2 JPT1 JUND JUP KAZN KCMF1 KCNQ5 KCTD20 KDM4B KDM4C KDM5B KHDRBS1 KIF14 KIF18B KIF23 KIF2C KIFAP3 KLHL20 KMT2A
KMT2C KNL1 KPNB1 KRT8 LARP4 LASP1 LATS1 LMBR1 LPIN1 LRBA LRIG1 LRP12 LSG1 LUZP1 LYN MACC1 MACF1 MAN1A1 MAP1B MAP3K5 MAP3K7 MAP7 MARCHF7 MARK4 MAST2
MAST4 MBD5 MBNL1 MCM4 MCPH1 MED13L MEF2C METAP1 METTL8 MFGE8 MIB1 MICAL3 MKI67 MKLN1 MRPS18B MSI2 MSN MTCH2 MTO1 MTOR MYB MYL12A MYO9B MZT2A NAA50
NAP1L1 NCALD NCAPH NCOA1 NDUFS1 NDUFV1 NEB NEDD4 NEK1 NF1 NFATC2IP NFIA NGLY1 NISCH NLK NLN NME1 NMU NOP58 NPAT NPRL3 NR2C2 NR6A1 NRDC NSRP1
NUP107 NUP210 NUP58 NUP85 NUP93 OCIAD1 ODF2 OSBPL3 OSBPL8 OXCT1 OXNAD1 P4HB PACSIN2 PARD3B PARK7 PARPBP PARVB PAXBP1 PBRM1 PCDH9 PCMT1 PDCD10 PDE7A PDS5A PDXDC1
PDXK PES1 PEX14 PEX6 PHTF2 PIBF1 PIGU PIK3CB PIP5K1B PKM PKN3 PLCL1 PLIN3 PNKP POLE POM121C POU2F1 PPIB PPM1E PPP1R12A PPP1R21 PPP3CA PPP6R2 PRCC PRDX4
PRDX5 PRELID2 PRKAR2B PRKCA PRKCB PROC PRRC2C PTH2R PTK2 PUM2 PWP1 QTMAN RAB27A RAB2A RAB5A RABGAP1L RAD17 RAD23B RAD9A RAI1 RAP1B RB1 RBBP5 RBM10 RBM33
RC3H1 RCC1 RCC2 REEP3 RELN REPS1 RFWD3 RFX3 RFX7 RHEB RNF111 RNF217 RNF24 RNGTT RPL14 RPL19 RPL23A RPRD2 RPS11 RPS16 RPS4X RPS6KC1 RRP1B RSBN1L RSU1
RTN4 RYR1 SASH1 SATB2 SCAF8 SCAPER SCYL2 SEC16A SEC23IP SEC31A SECISBP2L SEH1L SEMA4B SENP6 SEPTIN11 SERBP1 SERF2 SERTAD2 SETD2 SETX SFXN1 SH2B3 SLA2 SLC25A21 SLC25A3
SLC25A42 SLC2A3 SLC30A6 SLC38A1 SLC38A12 SLC39A11 SLC5A3 SLCO2B1 SLF2 SLTM SMARCC1 SMURF1 SMYD3 SNX9 SORBS1 SPG11 SPRED1 SPTA1 SPTBN1 SRRM2 SS18 ST3GAL3 STON2 STRBP STRN
STRN3 SYNGAP1 TACC3 TAF15 TANC2 TASOR2 TBL1X TCF25 TCOF1 TELO2 TFCP2 TGFBR3 THAP4 THRB TIAM2 TJP1 TM9SF2 TMEM131L TMEM135 TMEM181 TNPO2 TNPO3 TOP2A TP53BP1 TPT1
TRAPPC10 TRAPPC12 TRAPPC9 TRIP12 TTC28 TUBB TXNRD1 TYW1B UBAC1 UBE2E3 UBE2J2 UBL4A UBN2 UBR3 UBR4 UBXN2A UPF3B USP14 USP24 USP47 USP6NL VAPA VEGFB VPS13D VPS35L
VPS53 VRK1 VTI1A VWA8 WDFY2 WIPF2 XRN2 XXYLT1 ZBTB20 ZBTB44 ZC3H8 ZC3HC1 ZDHHC9 ZFAND3 ZFC3H1 ZFPM2 ZFR ZFYVE9 ZNF106 ZNF148 ZNF276 ZNF280B ZNF430 ZNF451 ZZZ3

Gene list: K562 AVAGACESTAT 100NM 24H
